Gene set: TP-0903
Species: Homo sapiens
Database: Enrichr library LINCS L1000 Chem Pert Consensus Sigs
Set type: genes differentially expressed after treatment with a drug or compound
Resource: https://maayanlab.cloud/sigcom-lincs/#/Download

Up-regulated or higher (248):
A2M ABHD14A ABLIM3 ACADM ACSL1 ADA ADAM9 ADD3 ADK AGT AKR7A2 AKR7A3 ALB ALDH4A1 ALDH6A1 ANGPTL2 AP3S1 AR AREG ASAH1 ASPN ATF3 ATP6AP1 ATP6AP2 BACE2
BAG2 BCAP29 BCAP31 BSG C2 C3 CADM1 CALD1 CALU CARS2 CCL20 CCN1 CD320 CD48 CDKN2A CELF2 CETN2 CFD CFI CHI3L1 CHPF CLC CLEC2B CLU CMTM6
COG5 COL1A2 COL5A2 COL6A1 COL6A2 CPE CPM CREG1 CRELD1 CRTAP CSTA CTNND2 CTSC CTSK CTSL CTSV CTTN CXCL8 CYBA CYP27B1 CYP2J2 DDHD2 DDOST DECR1 DEFA4
DENND1A DHCR24 ECHDC2 ECM1 EGR1 EIF5A ELANE EML3 ENOSF1 ENPP2 ENPP4 EPB41L2 EPHX1 EREG ERO1A ERP29 F3 F8 FAH FASN FBP1 FHL1 FMO2 FN1 FOSB
GC GFPT2 GLG1 GLUL GM2A GOLGA8A GPC1 GPC3 GPM6A GPNMB GPR137B GPX1 GPX3 GRN GUSB HACD1 HEXA HEXB HLA-B HLA-DQA1 HSD17B4 IDO1 IER3 IFI6 IFITM1
IFITM2 IFITM3 IGFBP2 IGFBP3 IGFBP5 IL1R1 IL6ST ITGB5 KCNJ2 KLF7 LAMP1 LCN2 LEF1 LGALS3BP LIPA LRPAP1 LRRC17 MAGT1 MAN2A1 MAN2B1 MAN2B2 MAOA MBP MMP12 MMP19
MMP9 MUC1 MXRA5 MXRA7 NAXD NCAM1 NENF NGRN NPIPB3 NT5DC2 NTS NUCB1 ORM1 OS9 OXCT1 PAMR1 PBX3 PCSK1 PDGFRA PDIA5 PGC PGRMC1 PHKA1 PHKB PI4KA
PIGK PIGT PLA2G7 PLBD1 PLD3 PLOD3 PLS3 PLXNB1 PPT1 PRCP PRDX4 PROS1 PSME1 PXMP2 RAB11FIP1 RADX RBP1 RBP4 REEP5 RGCC RGS5 RHOA RNASET2 RNF130 RPIA
RSU1 RUBCNL S100A9 SCARB1 SCARB2 SCG5 SCP2 SDC2 SDF4 SELENOP SERPINA1 SERPINF1 SERPING1 SESN1 SFRP4 SGCB SKP1 SMYD3 SOD2 SPARCL1 SPCS1 SPON1 SPON2 SSR4 STC1
SUCLG2 TARBP1 TENT5A THBS2 THY1 TIMP2 TIMP3 TKTL1 TMED10 TMEM14A TMEM50B TMSB15A TPD52 TSPAN4 TSPAN7 TYROBP UCHL1 VNN1 VTCN1 VTN WIF1 WSB1 ZNF331

Down-regulated or lower (249):
ABCC3, ABCF3, ABHD4, ABL1, ACBD3, ADGRG2, ADO, AHNAK2, AK1, AMD1, AMIGO2, APEX1, APOL2, ARFIP2, ARNT2, ASS1, ATF1, ATG3, ATMIN, ATP1B1, AUTS2, AVPI1, BAG3, BLVRA, BNIP3,
BTBD3, BTG1, BTG2, BUB3, C1RL, CANT1, CARD10, CASP7, CBR3, CCNA2, CCNB2, CDC20, CDC25B, CDC42EP3, CDC42EP4, CDCA4, CDK7, CDKN1A, CDKN1B, CEACAM1, CEACAM5, CEBPZ, CHEK2, CHERP, CHMP7,
CKS2, CLTA, CLTC, COA3, CPT1A, CRY1, CRYBG1, CSK, CST1, CX3CL1, CX3CR1, DCK, DCPH1, DDB2, DDIT4, DKK1, DNAJA1, DNAJB1, DNMT3A, DPYSL2, EAPP, ECD, EIF3D, EIF4ENIF1, ELF5,
ERBB2, ERG, FABP7, FARSA, FBL, FBXL14, FHL2, FOXA1, FSCN1, FZD7, G3BP1, G3BP2, GALE, GCNT3, GDF15, GLOD4, GLRX, GNE, GPX2, GSPT2, HMGCS1, HMOX1, HNRNPF, HOXA10, HOXA5,
HOXB7, HPGD, HSD17B2, HSPA1A, HSPA8, HSPH1, ICAM2, ID2, IMP3, ISG20, ITGB4, JCHAIN, JMJD6, KCNK1, KCNN4, KEAP1, KRT10, KRT14, KRT15, KRT17, KRT18, KRT7, LAMB3, LIMCH1, LMO2,
LPAR1, LRRC1, LTF, LXN, MANSC1, MAPKAPK2, MARCKS, MAT2A, MBNL1, MET, METTL18, MGAT2, MKKS, MMP7, MNAT1, MPZL1, MRFAP1L1, MRPL12, MRPL17, MRPS2, MTHFD2, MTUS1, MYBPC1, NACC2, NARF,
NEFH, NKX3-1, NMI, NPY1R, NRBF2, NUP50, NUP62, NXT1, PANK2, PCGF2, PCNA, PEG10, PFKP, PGF, PHF20, PIEZO2, PIK3CA, PLA2G4A, PLCXD1, PLPP2, PNMA8A, PNP, POLE2, POU2AF1, PPFIBP2,
PPP1R26, PROM1, PSMD11, PSMG1, PTPRE, PTRH2, PUF60, PUM2, RAB22A, RAB32, RAB8A, RACGAP1, RAE1, RET, RGS2, RIN2, RNF19B, RNF6, RNPS1, RPL36AL, RPP38, RPS27L, RPS4Y1, RTCB, SCAND1,
SDC1, SEC24C, SEC24D, SERPINB5, SETD5, SFN, SLC25A6, SLC26A2, SLC35F2, SLC38A2, SLC7A1, SMAD1, SMC4, SRGN, SUPT20H, SUV39H1, TBP, TIMM9, TM4SF1, TMX4, TNFRSF10B, TNFRSF1A, TPD52L1, TRAPPC3, TRAPPC4,
TRIM16, TRIM29, TSPYL5, TUBB4B, TXLNA, UAP1, UBAP2, UBE2C, UBE2I, UBE2Z, UNG, USP22, UTP3, VCAM1, VCP, VGLL4, VPS26A, VRK1, WASHC4, WBP1L, WDR6, XBP1, ZNF395, ZNF512B
